DOCK10
Homo sapiens, Harmonizome dataset LINCS L1000 CMAP CRISPR Knockout Consensus Signatures

dedicator of cytokinesis 10. This gene encodes a member of the dedicator of cytokinesis protein family. Members of this family are guanosine nucleotide exchange factors for Rho GTPases and defined by the presence of conserved DOCK-homology regions. The encoded protein belongs to the D (or Zizimin) subfamily of DOCK proteins, which also contain an N-terminal pleckstrin homology domain. Alternatively spliced transcript variants that encode different isoforms have been described. [provided by RefSeq, Mar 2014] (NCBI Entrez Gene Database, 55619)

Link: https://ncbi.nlm.nih.gov/gene/55619
Set type: gene perturbation
Association: gene-gene associations by differential expression of gene A following perturbation of gene B
Measurement: gene expression by L1000 assay

Increased expression (250):
JCHAIN, PEG10, PDZK1IP1, HSPB1, SOCS2, NAV2, GLS, CXCL9, LCN2, GNA11, POU2AF1, NVL, TUBA4A, ZNF91, OLFM4, DEGS1, APOBEC3B, LBH, SEMA3C, BASP1, ACSL1, HMOX1, SVIL, CALML5, IL7R,
AKAP8, NIBAN1, EXT1, P3H2, TUFT1, UBR4, SIK1, ENTPD4, XPO7, SIRT3, RCAN1, L1CAM, CRABP1, DNAJB2, CSGALNACT1, TIMM17B, PLCB4, COL16A1, FAM13A, BST2, ACADVL, DCT, HLA-DQA1, CDA, KRT14,
TLE4, SFRP1, PLK2, TNIP1, GREM1, AMIGO2, TBC1D4, USP9X, EREG, IL32, RRAGD, CKAP4, RRS1, INHBA, WASHC4, TFPI2, BRD4, ACTN4, NEAT1, AFF1, TNFAIP3, NXN, IRS2, SDC1, MVP,
STK26, CD40, AKR1B1, JUP, HMGCS1, TGFA, CEMIP2, QPRT, COG7, COCH, ADGRG6, MSRB2, COL4A5, TYRP1, XIC, KLK1, TSPAN4, MLXIP, FOSB, AMPD3, CXCL12, SOCS1, ROBO1, PRSS8, ABL1,
TSPO, USP47, DDIT4, PRG2, COL4A6, PIK3CD, BMP2, ZZEF1, CDC34, CES1, ADCY9, RRBP1, PFKM, COL9A2, CXCL5, BICC1, ARG1, COL7A1, COPG1, TBL1X, STUB1, ACTN1, GNG11, CUX1, RNPEP,
SRD5A1, LONP1, KYNU, AMOTL2, KRT7, TPCN1, CLIP2, TXLNA, MYH9, CDKN1A, MKNK2, FHOD3, ATP2A3, TUG1, WDR13, USP14, PLXNA1, NID2, LAMP1, PIM1, AGRN, GTF3C1, RAPGEF2, PRSS21, NFIC,
ZMYND8, TFF1, ABCC10, ANKRD27, TNFRSF10B, TM9SF3, RAB5B, DLGAP4, PBX3, CCND3, MMP9, TGFB1I1, PACSIN2, MINPP1, H1-0, GRINA, KLK3, CDC20, LDOC1, LRRC8D, TNKS, TNFRSF17, NLRP2, PIEZO1, FAM50A,
PLXNB2, PLPP2, BMP2K, MINK1, SMC1A, MICAL2, SPATA20, LAMC1, BAX, TNS3, CWH43, SNHG14, WDTC1, CTNND1, CTSD, BEX3, CD79A, FXR2, NBL1, RBPMS, QPCT, ITGA3, DEPTOR, CCL5, MEIS2,
CAPG, TM7SF2, CHFR, PLEKHM1, PDLIM7, RRM1, FXYD5, PYCARD, ACP5, LY75, GPNMB, OSBPL9, CCN3, GTPBP1, GSDME, PPFIBP2, VGLL4, PRPF4, ATP8A1, VEGFC, DHRS1, LORICRIN, BRCA1, DENND2B, KCNH2,
PMEL, AKT3, LYN, MRC2, FTH1, IFRD1, TM7SF3, SLC75A1, ATG101, ESYT1, ATP6V0A1, STAT1, TSPAN14, PRPF8, PCP4, DHTKD1, GARS1, CD70, FLNA, CLASP1, PPP1R15A, HERC1, PDCD4, UAP1L1, AKAP8L

Decreased expression (249):
SSBP2, KRT19, SELENOP, FABP5, FGFR3, DAXX, HOPX, TMEM100, CLU, GLUL, CD99, RGCC, AKR1C3, RBM34, CXADR, CDCA4, SNAP25, NRN1, SPON1, S100P, ANXA1, EMP1, GJA1, TMEM47, RPA3,
COMMD10, SCRG1, SERPINA3, ACYP2, SERPINA5, NPY1R, KDM5D, AQP4, SCD5, BAALC, MBOAT7, OPHN1, POLE2, B3GALNT1, GPM6B, BEX1, SPRR3, SPARCL1, CLDND1, CP, IL17RB, DOK5, EIF1AY, AK4, GPM6A,
ADIRF, CFI, ADAM28, KRT13, FRZB, RCN2, TSPAN13, GRB7, ID2, ANOS1, ITM2A, CSRP3, PEX2, SDC2, ANXA5, HILPDA, LY86, RAMP1, SERPINA1, CLEC2B, MECOM, CSTA, ADO, NUDT11, TFDP1,
MUC4, TSPAN6, OLFM1, MMP10, F2RL1, RSL24D1, NTS, PSMA6, GLDC, RPS4Y1, HSBP1, FABP4, AKAP7, CHN1, ACKR3, PLSCR4, VSNL1, NDUFB5, CLDN10, SELENOF, NDUFB6, S100A2, NMD3, CDC42, RHOA,
RALB, MPZL2, ARPC5, MRPS30, ARID4A, NCK1, RARRES1, RAB23, CD34, REEP5, GPC3, BCAT1, SNX10, CHMP2B, CPE, CNTN1, MNAT1, ORM1, TGFBR2, RNF14, JAM2, GRIA2, GPR37, MOB4, TRH,
DRC9, SKIC8, CGRRF1, SERPINF1, LOX, RPS5, NEBL, CDKN2A, RRAGA, S100A10, CA9, AGTR1, MGP, SAR1B, TSPAN7, TM4SF1, AQP1, SAP30, HIGD1A, C1QTNF3, CDC42EP4, PLTP, SELENOT, EPCAM, JPT1,
LMO3, NXT2, SYBU, CHMP5, GSTO1, CENPX, MMD, MRPL39, METTL5, EVI2A, CTNNA2, TCTN2, ATG5, TANK, TIMM8B, FAM107A, CDO1, HP, ARF6, CRIP2, SDHAF3, ARHGEF3, MOCS2, CHI3L2, S100A9,
TKTL1, PPA1, MT3, PAPSS1, CKS2, AGT, PCSK1, COPS7A, TDP2, DHRS3, EEF1E1, NPM1, PTPRN2, CLIC5, PMP2, CASP2, SPA17, NMB, DYNLT1, ITM2C, ADH5, ATP5F1C, EXOC5, BHLHE41, SLC1A3,
MUC16, PRNP, SLC35G2, ATP1A2, MRPL18, TSPAN1, SKP1, PSAT1, ATG3, SORD, CSPG5, PDE4B, CCL14, CETN2, CRYZL1, RNASE1, SLC35A5, GLUD2, H3-3B, RAB4A, DCTN4, BTG3, ALG5, CARHSP1, SCGB1A1,
RNASET2, ARPC3, CNOT8, CSGALNACT2, PTHLH, DCPH1, SAT1, C1orf174, DSG3, RPL26L1, MATR3, MRPS7, PDCD10, SCAMP1, MSR1, ELOVL2, DCK, CEL, LMO2, YEATS4, HPGDS, ZNF22, ANXA10, GLIPR1
